# BRD-A62326914_paroxetine_HT29_6.0_h_10.0_um

Organism: Homo sapiens
Source: Harmonizome dataset LINCS L1000 CMAP Signatures of Differentially Expressed Genes for Small Molecules
Set type: small molecule perturbation
Association: gene-small molecule associations by differential expression of gene following small molecule perturbation
Measurement: gene expression by L1000 assay

Increased expression (25):
1060P11.3, ASS1, BLNK, CD9, CXCL10, FBN2, FHOD3, FN1, G0S2, GPER1, H2AC6, HMGCS1, HOPX, IDI1, INSIG1, IRF1, LYPD1, MAOB, MME, PCP4, S100A8, SC5D, SLC2A5, SQLE, YPEL5

Decreased expression (24):
ADIRF AKR1B1 AKR1C2 AKR1C3 CYP1B1 ENPP2 ETNK1 F3 GCLM GMDS GRIA2 IMPDH2 NQO1 PDLIM5 PEBP1 PLAGL1 QDPR RCAN1 RGS2 RPA3 SAT1 SRC TFF3 TGFBR2
